EMC4
Homo sapiens, Harmonizome dataset CM4AI KOLF21J CRISPRi Gene Perturbation Atlas

ER membrane protein complex subunit 4.  (NCBI Entrez Gene Database, 51234)

Set type: gene perturbation
Association: gene-gene perturbation associations by differential expression of gene A following perturbation of gene B
Measurement: gene expression by RNA-seq

Increased expression (269):
SIX1, PEAR1, TMEM100, LMO1, UCP1, EPHX4, TAS2R1, TNFSF13, GYPB, GPR22, FLI1, ALPK2, ARSF, TNFSF14, DDN, LAPTM5, SELPLG, USP26, COLEC10, IGFL3, HEATR9, BTK, NXPH3, FGL2, PCDHB9,
OSGIN1, SLC4A9, TCAF2, SLC9C2, ARSI, PTK6, MMP20, SLC37A2, ATOH1, ACOT12, PRDM16, BMP5, RSPH1, TMC2, HMX1, PODNL1, MYL3, TBATA, CRYGN, GADL1, ABCG4, NOTUM, RPL3L, LCN12, KCNIP3,
KIAA2012, ZNF324B, DLX4, CX3CR1, ZNF343, SPINK13, NMUR2, ZNF582, TEKTL1, PNLIPRP1, BNC1, SLC2A5, DOK2, TSPAN8, IMPG2, GATA6, CSAG3, RNF183, TUBA4B, FAM107A, ACE2, FKBP6, GPX2, ANKRD42-DT, KIF1C-AS1,
LOC124903233, H3C13, H4C15, H4C4, LHFPL7, SPEM2, DEFB131B, CBLIF, SMIM41, ROPN1L, PCDHGC4, LRRC73, ARHGAP15, MAGEB2, LGALS7B, CLDN2, RHOXF2, POMC, TMEM95, CATSPERT, PCDHA2, ACOT1, ISM2, PVRIG, HHEX,
NXPE1, FAM43B, C9, C7orf57, CELA2A, NPFF, SH3TC2, TLR8, KCNAB3, DMBX1, SCRT2, NPNT, HPR, OR7C1, TBX20, BATF2, OR56A4, EXTL1, DKK4, PSG3, BTNL2, ANKRD61, TAS2R50, BPIFB1, ATP10B,
TTLL10, CYTH4, EFCC1, OR13A1, TMEM253, SERPIND1, P2RX7, OR9Q1, PHOSPHO1, NKX6-1, SLC25A31, BAIAP3, TDRD10, F2RL3, SIGLEC16, EGR2, DMRT1, PRPH, LRRC15, UTS2R, ITGB3, FCRLB, COL9A2, VWF, CER1,
AGXT2, SPATA3, DAPL1, SLC11A1, PENK, IRGM, ENTPD8, DRD3, NR5A1, SHISA8, ZGLP1, PIK3C2G, AOC1, TPH1, ZNF319, CXorf58, NRGN, TEX35, RHOJ, SLCO1C1, TGM1, TSSK1B, NPC1L1, DCST1, CEND1,
RAB7B, TEX38, PODN, TRPM1, ADIRF, POU3F4, EVPL, NR1D1, SERPINB5, APOL1, TEX29, LY6G5C, BTBD19, PLA2G5, FGF6, DRC7, CLCNKB, H2BC12, ALOX12B, TRIM54, LIMCH1, RNF112, MRPL58, SLC12A5, FOXJ1,
KLHDC1, RAD51AP2, CXCR2, ATAT1, IGSF22, CDC26, ENOPH1, MTERF3, FAM162A, PIAS2, RALBP1, ATP5F1B, TOR4A, MBD2, ERBB4, RAB3IL1, CD164L2, LRRC24, F10, PLAC8, MOGAT3, NAA40, CAVIN3, MTRF1L, DDI2,
PPP1R13B, RBM39, POLE2, KCNRG, RNH1, DCTN4, TMEM106A, CGAS, RPS5, YY1, DDX60L, ACBD3, DNPEP, GUCD1, OGFRL1, HARBI1, CCT2, MRPS16, DHX30, DHRS11, ZDHHC13, MAD2L2, FBXW5, LMBR1L, DDIT4,
HSDL2, PYCR2, PCNP, RPS18, KIZ, GID8, PGM3, APLF, AGO4, GADD45GIP1, CTSD, RPLP1, DNAJC8, GORASP2, TP53TG5, PHLDA3, RPN1, TUBA1C, PHYKPL

Decreased expression (118):
OXTR, MOGAT1, PLK3, ABCB4, UFSP1, OR2F1, ZNF492, RBM44, C1orf87, C22orf15, OVOL3, CYSLTR1, AQP5, CPT1B, KLB, TP53INP2, TMEM255A, TMEM278, MYL7, BATF3, PGM5, TEX11, BMPER, S100A14, DNAH17,
GFRA2, SCML1, LRRC27, PRKCD, PRPF40B, ABCC8, EMC4, AGBL2, NNAT, CENATAC, MYO15A, ZNG1F, CCDC73, SMIM10, ECI2, DENND4A, PDE2A, PEX11B, KBTBD11, SULF2, ATP5MG, KCNIP4, SPATA7, STX6, CANT1,
MYLIP, MRPL4, ADAM22, SLC68A1, ZXDC, CYB561D1, EIF4B, SUMO4, WSCD1, PRDM5, RIMS2, TCL1A, CCR10, KCNE3, CD37, MSH4, DAB2, DSP, AP2S1, ST8SIA2, CACNA2D1, CLSTN2, PTPRB, RAP1GDS1, ZFP3,
KYNU, GRID1, EMILIN3, NPB, GUCA1A, RBM33, SNTB1, SPATA24, PPP1R1C, L3MBTL1, DDAH1, PGM1, MSH2, KIF3A, SHROOM2, NALF1, ADAM23, MOSPD2, SCN4B, ZNF823, PAXIP1, PPM1A, M6PR, GPCPD1, NBPF26,
OTULINL, DEPDC1B, NBEA, SLC9B2, GRIK5, DSEL, PEBP1, IFI27, HNRNPA3, WFIKKN1, SCAPER, EML4, GRN, PRKCI, LRRTM4, SACK1H, SLC39A11, NME1
